Organism: Homo sapiens
Source: BioGRID ORCS
Library: Avana (CRISPRn, knockout, Cas9)
Format: Pool, negative selection
Genes scored: 17670
Analysis: CERES
Hit criterion: Score.2 (FDR) < 0.05
Study: Meyers RM (2017), PMID 29083409

Hits (1815):
POLR2L, BUB3, RAN, PSMB3, MMS22L, SNRPD1, EEF2, CDC45, COPB1, ATP6V1B2, PSMA1, PSMA6, PSMD7, PCNA, PSMA3, SMU1, KPNB1, VPS25, PSMB6, SF3A1, RNPC3, RRM2, CHAF1B, ATP6V1A, WEE1,
CDCA8, CDC123, SS18L2, EIF2S1, SNRPB, TXNL4A, POLR3A, TBC1D3C, SNRPA1, RPL23, RRM1, SNRNP200, YRDC, RPS20, CENPW, SARS1, BRF2, NUP43, SF3B5, RUVBL1, RPL12, ANKLE2, GINS2, RPS29, POLR2I,
ATP6V0C, ESPL1, DONSON, RPS11, MED11, PRPF31, MASTL, PRPF19, POLR1C, RBM8A, SPC24, DBR1, UTP4, POLR2J, POLE, PSMD14, SOD1, PAFAH1B1, CDK7, GINS1, LSM2, NUDT21, RPL37, DDB1, FAU,
RPLP0, TOP2A, POLE2, POP5, POLR3H, AARS1, LRR1, BUB1B, RNGTT, MYC, DPAGT1, MIS18A, SFPQ, NCAPG, PPWD1, POLR3K, DAD1, RFC3, WDR82, KIF11, PDRG1, MAK16, RPL4, CTCF, POLR2A,
SRSF2, PRPF38B, PRELID1, SNRPF, ATP6V1F, CDC16, TRMT112, SMN2, CRCP, POLR2C, PHF5A, SRSF7, COPG1, NOP56, NEDD1, MTREX, DHX37, DHX8, RPA1, DNAJC17, POLR2E, DYNLRB1, NIP7, XAB2, WDR43,
SYF2, CIAO3, RPAIN, COPS6, GEMIN5, UBL5, CDC20, CENPK, INTS11, FARSB, H3C15, ALDOA, PRPF8, SF3A2, RPL11, GPN2, RPS9, RPS13, COG3, CHEK1, RPS6, RBM22, PSMA5, HNRNPK, SUPT6H,
ORC6, RUVBL2, NCBP2, SNRPE, TRNT1, KARS1, SF3B3, XRCC6, UTP15, RBM25, BUD31, CDC23, PSMA7, TIMELESS, LUC7L3, CCT3, PSMB4, PLK1, RPL9, SNRPD2, MDN1, CLNS1A, CDK1, TBC1D3H, ATP6V1G1,
COPA, SAE1, CHMP6, RACK1, RPA2, GPN3, NUP93, EIF3G, SNRNP25, RFC2, ETF1, POLR2B, RPL19, HINFP, CKAP5, NARS1, CDC7, URB1, RSL24D1, CDC5L, RPL3, RPS15A, OSGEP, KIF18A, SRSF3,
INTS9, HSPA5, POLR2D, RPL18, MED30, RPLP2, HAUS1, GUK1, EIF3A, ZNF830, TUBGCP2, AIRIM, EIF3CL, TBCB, NDC80, COPB2, PFDN2, PWP2, UBE2N, SNW1, DTYMK, SNAPC1, CDT1, CRNKL1, INTS3,
DDX56, YJU2, DCTN5, PPP1R2, SNRNP70, NFS1, HSPA9, GTF2B, ALG11, RPL10A, DNAJC9, ATP1A1, NUS1, VCP, CHMP2A, SNU13, YARS1, SF3B4, SLU7, CARS1, RAE1, EIF4A1, EIF4A3, CFAP298, BIRC5,
PSMA4, RCC1, PUF60, LYRM4, PAXBP1, CDC27, FBL, SRSF11, PELP1, MAT2A, SNAPC5, TSR1, SNAPC2, DTL, DDX41, EIF1AD, TRAPPC4, HYOU1, RPAP1, RPS12, PRPF38A, HNRNPC, CHAF1A, PMPCB, U2AF2,
RPP21, POLR3B, PSMD3, CLTC, XPO1, NOL10, RPS28, RPL17, DHDDS, GINS3, CPSF2, SAP18, RPL27, PSMB2, RPS19, ARMC7, TXN, NCBP1, ANAPC11, SEC13, ATP2A2, ACTL6A, EMC3, SDE2, RPL7A,
ANAPC4, WDR7, SAP30BP, SUPT5H, DDX49, SNRPD3, EXOSC8, SOD2, TNPO3, RPL5, HSPE1, PSMD6, CNOT3, EIF5, ZMAT2, MVK, TARS1, CIAO2B, RPS8, NAPA, SBNO1, CPSF4, PSMD13, ELOB, EXOSC6,
ZPR1, WDR75, WDR18, POLD3, TANGO6, ELL, CHMP5, SCFD1, EIF3I, PMPCA, MTOR, PRIM1, HAUS5, NUP62, NSMCE3, RPS17, USP5, MCM5, PSMA2, PPP2R1A, SMC2, EBNA1BP2, TUT1, POLD1, IMP4,
SBDS, PRPF6, XRN2, COPS5, CDC40, YKT6, UTP20, ZMAT5, SEC61A1, IMP3, RPL8, AURKB, NACA, RPA3, ALG2, ERH, CACTIN, LTO1, GPN1, CNIH4, KANSL3, AFG2B, WDHD1, NUTF2, VHL,
LSM7, TRAIP, SLC7A6OS, YJU2B, RPL7, PDCD11, ZNHIT2, NAA50, MCM7, SSU72, PELO, CENPN, WBP11, KIF23, PCBP2, CENATAC, DDX55, PSMD1, RFC5, PABPN1, TAF6, UFD1, DHX33, RNF168, RABGGTB,
U2AF1, TOMM22, GINS4, UBTF, TIMM10, NOP58, UBE2M, ECD, NUP133, IK, UBR4, SF1, SNRPG, BUD23, EIF3D, TFRC, ARL2, ISCU, POLR1A, OIP5, RPS16, RACGAP1, SRP54, DHX15, ZNF207,
POLR2K, CPSF1, SNAPC3, PABPC1, ARCN1, RPN1, FOXD4, NLE1, POLR3F, PSMD11, SMG6, TRIAP1, PKMYT1, GTPBP4, CSNK2B, CDC6, PSMB5, NOP9, ISY1, EIF3B, RPL32, RMP64, MAD2L2, MTBP, SPOUT1,
TRAPPC1, FMC1-LUC7L2, MED8, SART3, QARS1, ESS2, SEH1L, NIFK, PCBP1, SMG1, PPP1R8, SF3B1, NUP85, PRMT5, CCT4, DYNC1H1, CIAPIN1, GTF3A, TRAPPC3, SNRNP27, TCP1, PSMC6, TUBB, RPL14, PPP1R12A,
WDR74, RBM39, EIF3E, TAF1C, RPS24, H2BC11, RPS25, FCF1, SYS1, INTS5, NEDD8, MED26, NUP88, NUP205, TOP3A, RBM28, PHB1, SF3A3, KRR1, HEATR1, SMARCB1, PRC1, ANKRD20A2P, TONSL, WDR77,
NOL6, RRP12, LSM8, RPS27A, ATP6V0B, POLR2H, PI4KA, COPE, SNRPC, RPL31, EFTUD2, ANAPC2, SSRP1, PSMC5, PSMG4, NELFB, TRAPPC8, RPL27A, RPL6, RNMT, TPX2, EXOSC10, GGTLC2, PSMD4, MCM3AP,
MIS18BP1, PMF1, ELP5, ACTR2, RPL35, CCT2, ST20-MTHFS, NXF1, USPL1, ZBTB11, CRKL, INTS1, NAA15, SRBD1, TAF7, HDAC3, DDX51, COPS8, SETD1A, NMD3, LONP1, PRPF4, MFAP1, USP36, NSF,
SENP6, NOC4L, HMGCR, NVL, GSPT1, NRDE2, RABGGTA, KIN, UBA2, TOMM40, RPL18A, ACTR8, PPP2CA, RPS3A, HNRNPM, RPS18, DUT, SGO1, WDR5, RBBP8, TINF2, CHERP, MCM2, ARIH1, PGD,
RPL24, BRIX1, PSMC3, GMPS, KAT8, LETM1, POLR1F, RRS1, CTDP1, URI1, VARS1, SNRNP35, IARS1, DNM2, TRRAP, TMED2, PRMT1, DDX47, PPP6C, RANGAP1, GTF2E1, ATP6V1E1, PPIL4, POTEG, TBL3,
EXOSC2, DCTN6, TLN1, SMNDC1, SASS6, TMED7, NDOR1, CDCA5, SPC25, RPL36, HMGCS1, PTPN23, MED6, IPO11, TICRR, DYNC1I2, GTF2E2, KRI1, FEN1, CHMP1A, CLP1, TTC27, PAF1, SMC3, ILF3,
ECT2, NOP16, SF3B2, RGPD6, NOP10, EMC7, RPP40, WDR3, NUDC, COPS3, POLR2F, TERF2, RPAP2, PSMG3, NUF2, PFDN6, ALG14, INCENP, GPS1, DARS1, CCNH, METTL3, CAPZB, ANAPC5, PAM16,
EP400, DMAP1, RPL23A, ESF1, RBM17, BYSL, NUP98, RPS23, PPP1R11, ERCC2, MNAT1, THAP1, SMC4, SEM1, TBCC, ABCE1, GTF2A2, AKIRIN2, DDX10, RPL26, WDR55, PSMB1, AP2S1, VIRMA, TTI2,
BMS1, FAM86B1, MARS1, PAK1IP1, POLR2G, RRN3, RPL13, RPS14, CCNB1, CDK9, NOP2, EIF2B2, CIAO1, CCDC86, SYMPK, SRP19, PRPF40A, TUBGCP3, TSG101, PCID2, PSMD2, SMC5, RPL37A, CMTR1, SON,
SRSF10, INTS7, HSPD1, HARS1, PTPA, IPO7, TFIP11, RBM48, NOC3L, TUBG1, PSMB7, ATP6V1D, GAPDH, DDX23, MED17, H3C13, GRPEL1, PPA1, WDR12, EIF2B3, MCM6, GGPS1, ANAPC1, TMEM258, ACTR10,
ZNG1B, EIF4E, UPF1, KRTAP5-7, METTL16, RPS2, POLR3E, CFAP20, BANF1, VMA22, AURKA, THOC1, DDX54, PPP4C, SUPT16H, RPN2, AHCTF1, RAD21, PPAN, HNRNPH1, BCLAF1, CPSF6, COPZ1, CFDP1, RRP7A,
CHMP7, CWC22, NUP214, INTS4, SNRPB2, DDX19A, DDX11, METTL14, HIRA, NSMCE1, CCNA2, CENPA, POLR1E, ACTR6, PYROXD1, PDCD2, CENPT, RPS3, PPP1R7, BORA, RBM19, VPS41, NPLOC4, NOB1, ACO2,
MPHOSPH10, SRCAP, EXOSC3, UBC, TAMM41, PRELID3B, GTF2H1, UTP3, TOPBP1, RPL38, MED4, PHAX, ARGLU1, CSE1L, SF3B6, DDOST, BDP1, UBAP1, SRFBP1, H2AC20, NAE1, UQCRH, CSTF3, CPSF3, MEPCE,
WARS1, ORC1, DSN1, TUBGCP5, TAF8, RNF4, ADSL, BANP, TAF5, HAMP, RTCB, C19orf53, CDC37, PIK3C3, GRB2, RPL15, BRF1, MMS19, TPR, PHB2, SMARCE1, GTF2H2C, COPS4, YEATS4, DPH3,
TARDBP, TTI1, GTF2F2, HNRNPU, NOL9, NKAPD1, POLR3D, ZBTB35, PTBP1, KANSL2, HAUS6, CUL1, THOC5, GEMIN6, RPL34, TUBB8, PES1, CDC42, SRSF1, FARSA, POLE3, THOC3, HYPK, EEF1A1, PPP1R15B,
KRABD5, EIF3F, NOTCH2NLA, TSPYL5, GARS1, EPRS1, KCMF1, RPS5, EEF2KMT, ELP1, PLRG1, RBBP6, GNL2, RSL1D1, SFSWAP, ZNHIT3, ZNF559, TUBGCP4, ELP6, ILF2, PPIL2, ELP3, RPSA, H2BC13, RCL1,
VPS4A, ZNF492, UBE2I, EXOSC4, OR4F4, RIOK2, NAT10, MRTO4, SRP72, NFYC, MED22, RPS15, PREB, MCM4, TERF1, TOR2A, NUP160, GEMIN4, AQR, NPAT, TICAM2, SNUPN, NUP107, SNIP1, DDX42,
FIP1L1, VPS37A, CEP192, TUBGCP6, CCNK, NSA2, EXOSC5, PPP1R10, 729574, RBAK-RBAKDN, ARGFX, NOP14, PKM, THOC7, ZNF407, VRK1, NHP2, FANCM, PRPF3, PFN1, PLK4, RPF1, H2AX, NCAPD3, PTPN11,
CWF19L2, SLC39A7, CMPK1, SPDL1, SNF8, VPS28, SHQ1, RAD51, EIF2B1, AQP7, DIS3, FANCF, CUL2, RAD9A, NRF1, NUP155, CHCHD4, SACM1L, NUBP1, EIF6, SKA3, GNB1L, SRRM1, ZCRB1, CHD4,
CTNNBL1, AHCY, PLA2G10, TSEN54, BRCA1, BUD13, NOL7, PSMD8, GTF3C6, SRP14, WDR70, LSM3, RAD17, HAUS4, YPEL5, PRKRA, ELAC2, SUGP1, CCDC59, CCDC174, PSMG2, ATP6V1C1, BRD4, POLR1H, GBF1,
COG1, RPP14, YY1, NOPCHAP1, TIPRL, CCT6A, AP2M1, RBMXL1, DHX36, RBM42, EWSR1, OR11H1, SPTSSA, POLD2, DNAJC8, RRP15, PSMC2, VMA12, DR1, NUP153, MANF, SDHD, PDCD7, TRAPPC11, TRAPPC5,
DDX18, EMC1, DNAAF10, DCTN3, SRRM2, DDX24, SMG5, CENPH, WDR25, REV3L, POP1, PWP1, PSME1, KTI12, DDX20, EEF1G, PGPEP1, RPP30, RMI1, GLRX3, KLC2, PSMC1, SUGT1, TTK, PSMD12,
EIF3M, NDUFAB1, NFRKB, IARS2, GOSR2, CDIPT, RBX1, U2SURP, GJA3, NUBP2, CHORDC1, NFYB, PYM1, USF2, ZNF317, POLR3C, POLR1B, RBBP4, GSTT2B, PCF11, SPCS3, UPF2, TBCD, LSG1, IFITM3,
TOP1, CDC73, SEC16A, MAD2L1, EAF1, RFT1, RTTN, GET3, MYBBP1A, UTP18, YAE1, TIMM44, JAZF1, ISG20L2, ASF1B, UBA3, CENPE, NRBP1, LAMTOR4, SUDS3, MED9, NOP53, GNL3, DDX59, UNC50,
PPARGC1B, WNK1, BUB1, PDAP1, NCAPG2, USP8, BARD1, MVD, TIMM29, C8orf33, PPME1, GLE1, ZC3H18, LINC03124, VPS18, FAAP20, CDK11A, DOHH, SLC2A1, EIF3H, GAR1, SRRT, KATNB1, IPO13, GTF2H4,
RPF2, RNPS1, DDN, PPIE, SPCS2, RPLP1, BAP1, ENO1, ATP5F1B, ABCF1, ZC3H8, VPS13D, UTP11, ATR, MRGBP, HGS, GALP, MCM3, PPP4R2, GPI, DHX9, EIF2B4, NCAPD2, TMA16, FBXO5,
TIMM9, SART1, CCAR1, CTR9, INO80, RPS27, POLA2, GTF2A1, SNRNP48, RAD51D, DDX27, EXOSC7, TSEN2, H2AC12, COG7, NCAPH, RPTOR, INS, HNRNPL, OSTC, HSCB, NUP54, SRSF6, CEP131, CSTF1,
NELFA, DDX19B, LTV1, ARPC3, RPL30, TRA2B, USP17L5, WDR24, RPAP3, NUCLEOLIN, TACC3, PSMG1, AFG2A, ACIN1, INTS2, RRP1, PNN, FNBP4, ALG1L1P, GMPPB, MIS12, TXNL4B, BCAR1, TP53RK, RPL7L1,
FAM25G, COG4, RBBP5, LSM4, SNAPC4, SIN3A, EPN3, ZNF442, PXN, STX18, ATP5ME, ILK, ATP6V1H, TBCA, RPL36AL, PTK2, H3-3A, CSNK1A1, EEF1B2, OR5K2, TPT1, EIF5A, EIF2B5, GGT1, NAA20,
LCE1C, NUP58, ZNF468, ACTR1A, APC, TSLIG3B, HJURP, STX5, UPF3A, TSFM, CEBPZ, PGAM1, IPO9, LSM6, CTPS1, BCL2L1, FBLIM1, RTF1, XPO5, UBE2L3, RIOK1, GRWD1, URM1, HOXC10, KRTAP4-2,
NAA25, PRPF18, TIMM22, TPI1, XRCC3, FDX2, LRRC37A3, FAM32A, FNTB, H2BC6, AFG3L2, CCT5, WDR46, ATF4, ZNF574, VMP1, SPATA31A6, SPRTN, CRIPTO, USP10, RBM14, ZNF763, EMC4, GEMIN7, DCLRE1B,
CFD, YARS2, DDX46, PNO1, DPPA5, MZT1, EGLN1, RPL17-C18orf32, EIF4G1, BRCA2, CENPP, RNF14, CYCS, BOP1, H2AC13, XRCC5, GET1, FAM133B, VPS37C, PTPMT1, PGS1, YEATS2, ANKRD11, OR1D2, YBX1,
SKP1, GOLGA6A, DPY19L2, FGF10, ABHD11, H2BC4, RTRAF, CHCHD1, TTC1, NFATC2IP, TOMM20, HOXD13, CHTF8, OR4K1, NCKAP1, BTF3L4, ZC3H13, LARS1, COX7C, C12orf56, RAC1, DENR, FRG2, FERMT2, TNNT2,
HECTD1, ATP5F1D, NSMCE4A, NMT1, ALG1, NPIPA1, STARD7, COG8, PC, SLC25A28, HSPE1-MOB4, CNOT9, TSC22D2, C9orf78, EIF4B, FAAP24, MCMBP, VPS51, ANAPC13, DCTN2, PRAMEF6, TUBA1C, INTS8, PPIL1, WTAP,
ATP6V0D1, WDR83OS, URB2, CHTF18, PLEKHN1, TIPIN, CPAMD8, ICE1, HAUS3, SNRNP40, H2AC4, NOM1, GPR61, KDSR, ZRANB2, TSEN34, USP19, TELO2, FXN, ANLN, SNRPA, SMC6, ZNHIT6, C17orf58, CYFIP1,
SET, CPNE7, TPM4, MED29, ERVW-1, CTAGE9, DNAJA1, MRPL21, GTF3C1, NUP50, CAMLG, MYO1H, TUBE1, DDX5, CCT7, H2AC8, CMKLR1, TGS1, SURF6, ZW10, MST1, DBF4, TBCE, NOS1AP, INTS15,
EXOC5, MOCS3, KAT5, CYB5R4, OR1E2, NUP35, HCRTR1, DNAJA3, DIMT1, DRG1, CFL1, NCOA4, ZNG1C, THAP11, STRIP1, PRKRIP1, ZNF335, GTF3C5, HLA-C, RNF8, CENPS, DHX16, ALG12, DDX21, RPS19BP1,
SEC61G, RHOA, TFDP1, EIF4G2, NUCB1, FDXR, LSM5, PNISR, METAP2, ALDH18A1, TADA2A, ARMC6, POLE4, MOG, GTF2F1, MED18, UFM1, RANBP2, RPE, DDX6, RFK, RFC4, NCAPH2, COG2, CENPC,
ACTR5, OTOP1, E2F6, NHLRC2, H2BC14, NUDT4, KMT2D, SRP9, CDK2, SMAGP, NUDCD3, DND1, CCDC12, TRMT5, ARPC4, USP37, MED7, COG6, MRPS21, GOLGA8K, CEP68, H2AZ1, CTU2, NDC1, SRPRA,
WDR88, RPL41, NOC2L, NASP, ITGAV, CNN2, ARRB1, ZDHHC17, RRP9, GTF2H3, CLASRP, RPL28, PNKP, ANAPC10, CACNB3, KRT10, RAB6A, SEPHS2, DMKN, TBC1D3B, NSMCE2, KRTAP9-4, HMGN2, PDCL, KRTAP19-3,
OR4S1, EMC6, SETDB1, COPS2, STIL, ZNF687, ZBTB17, SDHC, BCAS2, MTRNR2L8, ESCO2, USP7, GPATCH1, AK6, INTS6, LPA, PEX1, MLST8, DHX35, NBPF3, ERCC3, GSDMA, RBM4, CBX1, CAP1,
EXOSC1, ZNF253, MRPL49, ATRIP, WDR83, MKNK1, ZFC3H1, TRIM49C, USP39, UTP23, CHMP4B, COASY, NDE1, LRRC37B, CCT8, SPTLC1, RGP1, CCND1, AKR7A3, PPIA, RSRC2, CLSPN, KPNA6, ALYREF, TMED8,
GEMIN2, SRP68, DCTN4, EXOC3, IHO1, CBLN1, ZFP69B, PALB2, FNTA, RFFL, H2BC3, DPF2, EIF2S2, HMGA1, TM7SF2, RPS7, STON1-GTF2A1L, LCMT1, SPDYE2, SNAP29, CINP, PPM1E, PSMC4, TROAP, NOL11,
SEPSECS, FAF2, ELP2, UBE2H, OR2T3, MED1, PPP1CA, TAF12, ADSS2, SARNP, DDX52, EPOP, MYADM, PRR5-ARHGAP8, RTF2, COX17, RREB1, UBA5, KANSL1, PRODH, TOE1, HS6ST1, STRN, TEDC1, EIF3L,
LINC02875, DNTTIP2, AAAS, COX5A, SUPV3L1, HSD17B12, BORCS8, TMEM127, IFITM2, NR2C2AP, CCL26, C1QTNF4, AGAP6, FUBP1, SETD5, BCAN, KCTD10, IPO5, OR7A10, FDPS, NAA35, BRK1, SLC68A1, ATP5MF, MMAB,
ACTB, OR7A17, MRPL53, ORC3, ZNF658, CSH2, MAGOH, SDHA, HAUS8, IFNLR1, KNTC1, PRDM10, TMT1A, RNF41, ZCCHC9, OR4N2, FIS1, ZNF254, AATF, NFKBIE, TCOF1, TTC4, ZNF217, TAF2, LARP4,
SLC7A5, EXOC7, DHPS, CYP2A13, NUFIP1, CEACAM6, RUMY2, SMARCA4, VPS33A, YJEFN3, NXT1, SRF, ABT1, PDCD6, RINT1, C19orf67, ZNF676, SDC1, ZNF506, ENSA, FPGT-TNNI3K, ZNF14, EFL1, INTS13, ORC5,
CHLSN, SCNM1, SUMO2, MRPL41, RPS21, DDTL, OGFOD1, GOLGA6L6, CDC42SE1, ZNF511, ZNF816-ZNF321P, TNS3, WBP1L, PSAT1, WBP1, RAD52, FOXM1, IER3IP1, HAPLN2, FRG1, TIMCC, LENG8, SIGLEC14, DCTN1, ICE2,
CUL7, LCN10, FOXD4L6, YAF2, OR7D4, TMSB10, NUMA1, KLHL11, TRIP13, OR2M3, NOL12, WSCD2, CBLL1, EXOSC9, CYC1, IGSF5, ATP6V0A2, USH1G, LENG1, LEMD2, OR2A1, NOL8, ZZZ3, SLC25A3, PPIH,
INTS14, FCGR1BP, ATG101, ZNF536, YPEL1, MED31, SKIC8, MSL1, CHMP3, WDR48, TPP2, TCERG1, EPSTI1, SDAD1, LURAP1L, RTEL1, TPBGL, ATL2, PRRC2A, UBQLN4, WDR1, S100A11, MARS2, FANCD2, XRCC1,
RNF20, CWC27, TPH2, ARF4, SKP2, ITGB7, MKRN1, TESK1, AHCYL1, RHOQ, RPP38, PDCD5, OGA, GOLGA6L10, WASHC3, NDUFS5, SERF2, ELOA3BP, WBP4, RABIF, ANKS6, SSBP3, CDC26, EPS8L3, SEC62,
ZBTB39, FAM76B, KCNA10, SRPRB, DUSP22, TIMM23, DPM2, PPRC1, HUS1, ATXN7L3, EXOC2, GTF2I, SERINC4, ROMO1, STAT5A, MED21, RCC1L, PALM2AKAP2, COA7, MED10, CIP2A, OLFML3, MED28, KNL1, SCAP,
HOXA13, RFC1, INTS12, BRD8, GTF3C2, WDR26, UROD, TBC1D29P, RNF40, ZNF692, OR1J1, SUPT4H1, GTF2H2, P2RY6, TWF1, OR6C6, SLC39A5, DDX1, ZFR, MYF5, PDE4DIP, HSP90B1, WAC, IQCC, METTL1,
PDS5A, PPAT, CENPX, MTRNR2L1, ZNF367, NRBF2, CWC25, PABIR1, ZC3H11A, UQCRFS1, WWTR1, KPNA2, ZFP90, GAK, TM9SF3

Screen: Cell-essential genes in COV362
To identify gene hits at an FDR < 0.05, ORCS estimated FDRs for the CERES Avana dataset using customized gold-standard positive and negative sets of genes. The custom positive set included genes essential in at least 90% of cell lines in both the CERES Avana dataset (PMID:29083409) and the 10 lines included in Bertomeu et al. (PMID:29038160). The custom negative set included genes essential in zero cell lines from one of the two datasets and in <=10% of the other dataset.
Cells: COV362 (Cancer Cell Line)
Setup: Timecourse, 21 Days
Phenotype: cell proliferation
